Cytokine: GMCSF
Organism: Homo sapiens
Source: CytoSig, expression response to cytokine treatment

Most responsive genes, best first:
- Up: EGR2, CDKN1A, DUSP5, MAFF, PIM1, SLC7A11, GCLM, HBEGF, PPIF, CTNS, ABL2, CD44, WSB2, SLC20A1, NABP1, LRP8, TPM4, IER3, TWSG1, ATP1B3, DNAJB9, SPHK1, FOSL1, IL1RAP, CAMSAP2, ATXN1, UPP1, HSP90AB1, DCTN5, ENO1, PEA15, FSCN1, MTHFD2, GLA, YRDC, PSMD14, CYP1B1, ARNTL2, CD58, HSPH1, DAXX, HMGCR, NRP1, AKR1C3, XBP1, CTNNAL1, ARL8B, SLC44A1, PSMD1, TMEM185B, GPR68, ALAS1, SLC3A2, BYSL, IER5, PDSS1, UBE2W, PSMD11, EDN1, MANF, VCP, ACSL1, BCL2L1, MSMO1, CD63, MAT2A, PSMB5, TANK, UBE2S, ARF4, SDF2L1, TIPARP, NAMPT, ATP6V1B2, CRK, EMP1, NOLC1, HSPA5, NRIP3, DNAJA1, EIF2S1, HCCS, HOMER1, ORMDL2, MFSD12, TMED9, AEN, EDEM1, RAB14, NIP7, HSPA13, PDE12, NOP16, MAFG, TDG, CBX6, EIF1B, TUBB6, ADAM9, SEC61A1, DNMT1, DNAJA4, C12orf49, GTPBP4, EMC1, PPP1R15A, SOCS3, EHD1, LARP4, CLIC4, TXN, RNF19B, NFAT5, MAPRE1, GABPB1, MAK16, ZCCHC10, TGFBR1, AHR, PER2, MKNK1, SFPQ, NFE2L2, LRRC59, HSPA4, ETF1, MAPK6, ZNF200, TAF13, NUP58, RAI14, PROCR, LIMK1, KLHL2, TSR1, YES1, TUBB4B, DNAJC2, EIF4G1, EOGT, PLSCR1, CYCS, RABL3, KCTD5, CD82, EIF4A3, TIGAR, LIG4, NQO1, PNPLA6, CTNNA1, VDAC1, DDX21, MCOLN1, SLC1A4, KPNA4, TNFRSF12A, PAFAH1B1, ZNF267, METTL1, BZW1, BTG3, PSMD12, EHD4, PALLD, VPS9D1, TCTN3, GOT1, CASP4, DDIT3, NDUFV2, CHORDC1, PUS3, WDR77, KPNA1, PKM, GSPT1, PPP1R10, FAM98A, DCAF13, HK2, SPRED2, NPLOC4, SEC16A, YKT6
- Down: IMPA2, RGS2, CXCR4, TXNIP, ZNF185, PELI2, KLHL24, IRS2, MXI1, CNPY3, REPS2, ADD3, CDKN1B, PCMTD2, MEGF9, DTX4, FOXO3, RNASET2, ORAI3, BTN3A2, FAM8A1, BTN3A1, NR1D2, HSPBAP1, STX10, ULK1, INSR, MPPE1, TNRC6B, XPC, ANKRA2, PBXIP1, SIGIRR, SLC25A28, IFNAR2, HMGB2, CASP8, CCDC28A, GOLPH3L, TAPBPL, RNF113A, STAT5B, DHX40, EAPP, CTDSP2, EPOR, HBP1, BRD3, LTA4H, KATNB1, MICAL1, CDKN2C, CALCOCO1, MKNK2, HEBP2, ZSCAN16, MSRB2, JADE1, SNRNP25, ING4, FOXO1, PARP8, CNOT8, DHTKD1, STAT5A, YPEL5, MAP3K1, NLRX1, METTL7A, VPS28, ZCCHC24, DAPK1, MCM7, CYBRD1, SARAF, C2orf68, FCGRT, CCS, THEMIS2, PPP1CC, ZBTB18, HDAC5, TSPO, DUS2, CHMP1B, LPCAT4, ING1, PPOX, EMC9, HSD17B11, PNPLA2, PLEKHG3, YY1, MAPK3, CTSD, FECH, MTM1, TTLL1, ALAD, PSRC1, OAT, PAN2, AGO4, KCTD12, IFFO1, THBS3, CPPED1, GAA, RNPEP, CRTAP, SSH3, UNC119, GTF3A, KLF3, NADK, RBL2, OXA1L, CAMKK2, PHKG2, JAK1, THYN1, GLT8D1, OGT, MID1IP1, COL18A1, C1RL, SYF2, RERE, EGLN1, TMX4, MOAP1, HDAC4, SCAP, SLBP, CDKN1C, TRAPPC6A, RCN3, C1GALT1, CORO1B, PNRC1, NARF, CRBN, UCP2, LPCAT1, CLASRP, PHKA2, CDIPT, CD46, ANP32A, CLK4, ALDH2, ARGLU1, SLC16A5, DDIT4, APOBEC3C, DEF8, PARP16, CTSA, USP20, ABAT, TFDP2, MKRN1, FIG4, FAM53B, TOM1L2, MRPL40, ITPKB, BDH2, RMND5A, PHF3, CDADC1, FLOT2, RHOT1, NISCH, KRBOX4, CBX4, CTSO, C7orf26, SOS2, NADSYN1, SMIM14, CTPS2, RMDN1, DGCR2, WIPI2, EIF4B, STX7, TBC1D8, PIK3R1, ERLIN2, MSL3, ARHGEF6, WDR48, ERMAP, ZBTB44, AMZ2, RFC1, MNT, LHPP, FAM76A, MLXIP, COG4, TRIM62, BLVRB, ITM2B, SGSH, ZNF354A, JMJD1C, GSTP1, PLEKHA2, DHRS1, RETSAT, CYFIP2, PCYOX1, AAMDC, VCL, CIRBP, AKR7A2, CUL4B, INPP4A, SRSF8, SF3A1, SLC25A37, RPL29, ARF5, FAM111A, PKN2, CBX1, SETD2, VEZF1, SPTLC2, CPNE3, ZNF211, C9orf16, BAD, DGKD, RPL31, SLC25A36, DAPK2, AGTPBP1, GPD1L, PSMB10, SCPEP1, ZNF106, CNOT7, TMCC1, HEATR3, NINJ2, CLPX, UVRAG, PRPS2, LZTFL1, PNISR, TRAPPC9, FAM118A, FBXO9, RPRD2, UBAC1, VPS35, ISCA1, POLI, ZNF586, EIF4EBP2, SF3B1, RNF167, PTPN18, OGFR, ODC1, NPRL2, TTC13, VAMP8, ADI1, UIMC1, ALDH3B1, CCNG1, SSX2IP, TM7SF3, PTP4A2, DGKA, APEH, ZCWPW1, MIA3, GOLGA1, HMGN2, CHPT1, NKTR, CDK5RAP3, GIT2, TCFL5, NCOA4, SLC12A4, ACD, XPA, TIA1, TNK2, MED25, PDPR, MYCBP2, ZNF33B, DUT, ZFAND1, NCOA2, ARHGEF18, PDP1, RGL2, S100PBP, THAP11, MADD, SOX4, ABCD4, SLC7A7, TSPYL4, RBM4B, GUSB, HSDL2